Gene set: Mouse tumor 68 days vs 736 days GSE66414 aging:145
Species: Mus musculus
Database: Enrichr library Aging Perturbations from GEO
Study: GSE66414
Set type: genes differentially expressed between older and younger samples
Resource: http://www.ncbi.nlm.nih.gov/geo/

Up-regulated or higher (320):
1110038B12Rik, 2310033F14Rik, 2410006H16Rik, A130010C12Rik, Acta1, Actr1a, Agrn, Ahnak, Akap8l, Alad, Anapc13, Anapc16, Anapc5, Ap1b1, Apaf1, Apeh, Apoe, Appbp2, Appl2, Aprt, Areg, Arg1, Arglu1, Arhgef11, Arhgef3,
Arln, Atad3a, Atox1, Atp5f1b, Atp5mc3, Atp5mg, Atp6ap1, Axl, B2m, B3GNT1, Bag1, Bgn, Brms1, Btg1, Calm3, Camta2, Casp1, Cbr2, Ccl8, Cct4, Cd274, Cd74, Cd9, Cers2, Ces1d,
Chchd1, Cmc1, Cmtr1, Col1a1, Cope, Coro1b, Cox10, Cox4i1, Coxfa4l3, Csnk2a2, Csrp2, Cstb, Ctnna1, Cxcl1, Cxcl9, Cyp2f2, Cyth3, Dazap1, Dcakd, Degs1, Dlg5, Dnttip1, Dtnbp1, Dync1i2, Eef1a1,
Ehd4, Eif2ak2, Eif3d, Eif3f, Elob, Emc10, Emp3, Emsy, Erp29, Exosc4, Fbn1, Fbxw17, Fbxw5, Fcgr4, Fibp, Fkbp9, Fmc1, Fn1, Fndc10, Gak, Gars1, Gbp2, Gfus, Ggnbp2, Glg1,
Gm10029, Gm4832, Gna13, Gpc1, Gpi1, Gpr137b-ps, Gpx1, Gpx3, Grina, Grk2, Gtf2f2, Guk1, H19, H1f2, H2-Ab1, H2-Eb1, H2ac11, H2ac19, H2bc11, H2bc12, H2bc14, H2bc4, H2bc6, H2bc7, H2bc9,
H3f3b, H4c1, Hdgfl2, Hjurp, Hoxa7, Hp1bp3, Hsd17b7, Ier3, Ier3ip1, Ifitm2, Imp3, Igtp, Il11ra1, Inafm2, Inmt, Isy1, Bri3, Jmjd6, Klhdc10, Klhdc2, Lasp1, Ldb1, Lemd2, Lgals1, Lgals3,
Litaf, Llgl1, Lrp10, Lrrc15, Lrrc8d, Ly6a, Ly6c1, Maf1, Map2k2, Mark2, Mcrip1, Mdm2, Mfge8, Mfn2, Mgp, Mif, Mmp14, Mmp3, Morf4l2, Mrpl17, Mrpl33, Mrps34, Psap, Myl6, Myo9b,
Ndfip1, Ndufa10, Ndufa6, Ndufb8, Nid1, Nmt1, Nrm, Nsmce1, Oat, Ogfr, Osbpl9, Osr2, Ostf1, Papss1, Park7, Pex39, Pgm2, Pgp, Phactr4, Phc2, Pip4k2a, Pip5k1a, Plekhm2, Plk3, Polr2l,
Ppan, Ppia, Ppic, Ppme1, Ppp1r18, Prkacb, Prkd2, Prl2c3, Prl2c4, Prnp, Prr13, Psma5, Psma7, Psmb4, Ptk2, Ptp4a2, Pttg1ip, Rab28, Rdh11, Rela, Rhbdf1, Rpa1, Rpl10a, Rpl18, Rpl18a,
Rpl23, Rpl26, Rpl28, Rpl29, Rpl34, Rpl35, Rpl36al, Rpl37, Rpl38, Rpl39, Rpl41, Rpl9, Rplp1, Rpn2, Rps12, Rps13, Rps14, Rps15, Rps16, Rps19, Rps26, Rps29, Rps6, Rps8, Rps9,
Rsad2, S100a1, Samd9l, Sbf1, Scamp2, Scara3, Scarf2, Scgb1a1, Selenof, Serf2, Serinc3, Serpinf1, Sftpc, Sftpd, Sgpp1, Slc19a2, Slc25a28, Slc2a1, Slc35b3, Smim19, Smn1, Snrpd2, Snx11, Ssr4, Ssu72,
Syvn1, Tbc1d22a, Tbca, Tbcel, Tdrd7, Tgfbr3, Thbs2, Timm17a, Timp1, Tmem147, Tmem200b, Tmem50a, Tmem88, Tmx4, Tnfaip1, Tpd52, Trappc4, Trim26, Trio, Triobp, Tsc2, Tspo, Uaca, Uba7, Ubap2,
Ubb-ps, Ubl5, Ufc1, Uqcr10, Uqcrh, Use1, Vdac1, Vim, Washc4, Wasl, Wbp1l, Wfdc2, Xbp1, Zcchc24, Zcrb1, Zfas1, Zfp36l1, Zfp512b, Zfyve21, Zyx

Down-regulated or lower (280):
Abhd17a, Acaa1a, Acly, Actb, Actn1, Aebp1, Aip, Aldoa, Alyref, Ank, Arf5, Arhgdib, Arl1, Arl8a, Arpc1b, Atf4, Atic, Atp5f1c, Atp5f1d, Atp6v1b2, Atp6v1d, Aup1, Brd3, Bzw2, C1qbp,
Capg, Casc3, Cav1, Ccdc85b, Ccl9, Ccnb1, Cct8, Cd47, Cdca7, Cdt1, Cdv3, Cenpa, Col16a1, Col4a1, Col4a2, Col6a1, Colgalt1, Comt, Cox5a, Cox6c, Coxfa4, Csde1, Csnk1g2, Csrp1, Ctsk,
Cuedc2, Cyb5b, Dazap2, Dcn, Dpysl3, Eef1b2, Eef1g, Eef2, Eif1, Eif3g, Eif3i, Eif3l, Eif4a1, Eif4a2, Eif4g1, Eif4h, Eif5a, Emp1, Eno1, Erdr1x, Ergic1, Erh, Erich5, Exosc1, Fam120a,
Farsb, Fkbp1a, Fkbp4, Ftl1, G3bp1, Gapdh, Get3, Gja1, Glrx5, Gm12816, Gm6548, Gnai2, Gnb1, Gnb2, Gng10, Got2, Grn, Gspt1, H2ac10, H2ac12, H2ac13, H2ac15, H2ac20, H2ac22, H2ac7,
Hba-a1, Hbb-bs, Hbb-bt, Hibadh, HIST1H2AP, Hmga1, Hnrnpab, Hnrnpl, Hnrnpm, Hsp90ab1, Hsp90b1, Hspd1, Hsph1, Idh3b, Igf2bp2, Il33, Irgm1, Itm2b, Josd2, Junb, Krt18, Krtcap2, Lamtor4, Ldha, Lmna,
Lyz1, Map2k3, Mapkapk2, Mlf2, Mogs, Mrpl10, Mrpl12, Mrpl30, Mrps30, Mrps6, mt-Atp6, mt-Co2, mt-Cytb, mt-Nd1, mt-Nd4, Nap1l1, Ndufs7, Ndufs8, Nme2, Noc2l, Nop56, Nop58, Npm1, Npm3, Npm3-ps1,
Nptn, Nudc, Nudt4, Odc1, P4hb, Pabpc4, Pabpn1, Pcbp1, Pcbp2, Pcolce, Pdap1, Pdia3, Pfdn2, Pfn1, Pim3, Pkm, Plau, Plekha2, Pno1, Polr2f, Ppib, Ppid, Ppm1g, Ppp1ca, Ppp2ca,
Ppp2cb, Ppp2r1a, Prdx1, Prf1, Prmt1, Cap1, Psat1, Psmb1, Psmb6, Psmc5, Psme3, Ptms, Rab31, Rab5if, Rae1, Ralbp1, Ranbp1, Rhbdl2, Rhox5, Rn18s, Rnf10, Rnf187, Rnpep, Rpl12, Rpl13a,
Rpl19, Rpl3, Rpl32, Rpl36a, Rps2, Rps25, Rps27l, Rps4x, Rps5, Rps7, Rtcb, Rtn3, S100a11, S100a6, Sae1, Sbds, Scamp4, Sdc4, Sec11a, Selenon, Sem1, Septin11, Serbp1, Serinc1, Serpinh1,
Sf3b4, Spp1, Sh3bgrl3, Sif1, Slc25a5, Slc35b1, Snrpd3, Sod2, Sqstm1, Srm, Srr, Srsf2, Srsf9, Ssr3, Stip1, Sumo2, Tagln2, Tax1bp1, Tead2, Timm8a1, Timp2, Tmbim6, Tmem120a, Tmem184b, Tmem259,
Tmsb10, Tmsb4x, Tomm6, Tpm1, Tpm4, Trim28, Trir, Tuba1b, Tubb6, Tufm, Txndc5, Txnip, Ubb, Ubg, Uqcc2, Uqcrc1, Vcp, Vdac2, Vegfb, Wbp11, Ybx1, Ykt6, Ywhab, Ywhag, Ywhaq,
Ywhaz, Zbtb7a, Zeb1os1, Zmat3, Zranb2
